LJP005 MDAMB231 24H-crizotinib-3.33
Homo sapiens, Enrichr library LINCS L1000 Chem Pert

Set type: genes differentially expressed after treatment with a drug or compound
Resource: https://clue.io/

Up-regulated or higher (44):
TFPI IRS1 MMP1 IDI1 PLIN2 TNC ARMCX3 FOXO4 GPRC5B CRYAB EDNRB CYP51A1 PBXIP1 MS4A1 ADGRG1 HSD17B7 SC5D ARHGAP6 APOD ST3GAL5 MAGED2 MAOA DHCR24 HMGCR HPGD
MINDY1 TSC22D3 HSPB8 HOPX BCHE PLEKHA5 ARL6IP5 ETV1 CTSH ABCA8 TXNIP ALOX15B TSPAN6 SFRP1 TMT1A FDFT1 ARMCX6 NRN1 BCL6

Down-regulated or lower (33):
- ACTN1 (actinin alpha 1)
- ADI1 (acireductone dioxygenase 1)
- ADM (adrenomedullin)
- ASPN (asporin)
- BTG3 (BTG anti-proliferation factor 3)
- CA2 (carbonic anhydrase 2)
- CCNE1 (cyclin E1)
- CCNE2 (cyclin E2)
- CDC25A (cell division cycle 25A)
- CDK1 (cyclin dependent kinase 1)
- COL1A1 (collagen type I alpha 1 chain)
- COL3A1 (collagen type III alpha 1 chain)
- COL5A1 (collagen type V alpha 1 chain)
- COL5A2 (collagen type V alpha 2 chain)
- COMP (cartilage oligomeric matrix protein)
- CRISP3 (cysteine rich secretory protein 3)
- CTPS1 (CTP synthase 1)
- DNAJC9 (DnaJ heat shock protein family (Hsp40) member C9)
- EMX2 (empty spiracles homeobox 2)
- GINS2 (GINS complex subunit 2)
- IFRD2 (interferon related developmental regulator 2)
- INHBA (inhibin subunit beta A)
- LRRC15 (leucine rich repeat containing 15)
- MCM10 (minichromosome maintenance 10 replication initiation factor)
- MYBL2 (MYB proto-oncogene like 2)
- NREP (neuronal regeneration related protein)
- POLE2 (DNA polymerase epsilon 2, accessory subunit)
- POLR2I (RNA polymerase II subunit I)
- PPAT (phosphoribosyl pyrophosphate amidotransferase)
- RRM2 (ribonucleotide reductase regulatory subunit M2)
- SEPTIN11 (septin 11)
- TYMS (thymidylate synthetase)
- UBE2E3 (ubiquitin conjugating enzyme E2 E3)
